Set: SLC16A1
Species: Homo sapiens
Database: Enrichr library LINCS L1000 CRISPR KO Consensus Sigs
Set type: genes differentially expressed after knockdown, knockout, mutation or overexpression of the named gene
Resource: https://maayanlab.cloud/sigcom-lincs/#/Download

Up-regulated or higher (248):
ABCG2, ACOX2, ACTG2, ADAT1, ADD3, ADH1B, ADH1C, ADORA2B, AHSG, AKAP12, AKR1B10, AKR1C2, AKT3, ANG, ANPEP, AP1S2, APOA1, APOA2, APOB, AREG, ARG2, ARMCX1, ARMCX2, ARPC5, ASPH,
ASPN, B3GNT2, BEX3, BEX4, C3, C7, CA2, CAB39, CAP2, CCL20, CCL4, CCNB1IP1, CCNC, CCNG1, CD200, CD59, CD74, CD99, CDH1, CEACAM1, CEACAM6, CFB, CFI, CGRRF1, CHEK2,
CHGB, CHRDL1, CNIH1, COG7, COL1A2, COL6A1, COL6A2, COL6A3, COMMD10, CP, CPE, CPM, CPNE1, CRABP2, CSNK1E, CTSC, CXCL12, DEFB1, DUSP1, ECM1, EDNRB, EFNA5, EFNB3, EGR2, EHBP1,
ELL2, EMCN, ENPEP, EREG, EXT1, F13A1, F2R, F2RL1, F3, FCGBP, FDX1, FGA, FGB, FGF13, FGG, FHL1, FLT1, FOSL2, FXYD5, G0S2, GCH1, GIMAP6, GNAS, GPC3, GPR183,
GPSM3, GPX3, GRB14, GSAP, GSDME, GYPC, HACD1, HAUS4, HLF, HNMT, HOXB2, HP, HPRT1, IARS2, IFI16, IL33, IPO5, IQGAP2, ISL1, ITGA4, ITIH2, ITM2A, KCTD12, KYNU, LAMA4,
LDB2, LEF1, LGALS3BP, LITAF, LPAR6, LRRFIP1, LTF, LXN, LY96, MAFF, MAGEH1, MAGT1, MAN1A1, MAN2A1, MAP3K7CL, MAPK13, MDFIC, METRN, MFAP5, MICAL1, MLLT11, MMD, MPPED2, MPZL2, MS4A4A,
MS4A6A, MT1F, MXRA5, NDN, NDUFC1, NDUFS4, NIT1, NNT, NPY1R, NRP1, NSG1, OSMR, OSTM1, PCLAF, PDGFD, PECR, PHLDA1, PIGP, PITX1, PLAT, PLCB1, PLIN3, PLN, PLP1, POLD4,
PON3, POSTN, PRKCB, PTPRG, PTPRM, PYCARD, RAB27A, RAB38, RBM3, RBM47, RCAN2, RGS4, RGS5, RPL26L1, SCAND1, SCG2, SCG5, SCML1, SCNN1A, SELENOP, SELENOT, SERPINA1, SERPINB1, SERPINB9, SEZ6L2,
SGCE, SKAP2, SLC16A2, SLC19A2, SLC2A10, SLC2A3, SLC35E3, SLC35G2, SLC37A4, SNAI2, SNCA, SORBS1, SPRY1, SRPX, SRPX2, SST, ST3GAL6, ST6GAL1, STC1, STMN2, STOM, SUCLG2, TBXA2R, TCEAL2, TFPI,
TFPI2, TGFB1, THBS2, TIMM9, TMEM135, TMEM230, TMEM255A, TNNT1, TOMM20, TPBG, TRAF3IP2, TSPAN31, TSPAN7, TSPAN8, TYMS, UCP2, UPP1, VEGFC, WFDC2, WIPF2, YWHAB, ZNF281, ZNF91

Down-regulated or lower (244):
MICU2 SLTM DDAH1 BAZ1B PGD NUP85 SLC35E2B LIMCH1 LANCL2 NFAT5 LRP4 ATXN3 VCAM1 NINJ2 IFI6 KDM5A IGFBP2 ASS1 RFC5 ELF5 DVL1 PXDC1 RBM12B BTG1 SPOCK1
KEAP1 PLAAT3 HDC NXN MAP7 INTS6 ABHD2 EFHD1 AUTS2 TEX30 KIF20A MAOB NTRK2 FRAT2 COL9A3 KLF5 CKAP2 CACNA1D CD9 CREBBP ALOX5 KLK10 CDC7 NPRL2 DHCR24
UBAP2 CIAO3 PRSS21 ALDH4A1 PRP4K E2F2 CCDC92 TOB1 PPP3CA AGO3 NFIB COL9A2 CCNF PTN LUC7L3 FTH1 RBM15 TENT5A TFF3 ADCY9 RHOB SRSF11 MFHAS1 AK1 LMNB1
IRF7 NR2F6 COMMD3 GUSB SFN SAP18 PSPC1 AQP1 AKR7A2 RPF1 HELLS SLC26A2 TSC22D1 EXPH5 TIMM22 NOTCH2 DACH1 PROM1 TRAPPC3 SNX11 SERPINB5 S100A2 BIRC2 CGA MYB
KRT14 COL2A1 CDKN1B NARF NADK DLX2 TPSB2 SIM2 NVL EXOSC10 NOSIP NEBL SDC3 TRIM29 CKB UTP14A SFTPD SIGLEC15 GATA2 FASTKD5 DPH2 BBX PTGES CBX1 MAST2
PLA2G7 LMO4 ATP11B PAPSS1 IFIT2 ZW10 HOXC10 PRPF4 UBR4 KMT5B MYCL RXRA ZBTB20 TTC39A PSMB7 MAGEB2 DEGS1 GLB1L2 GSTM3 NBPF10 UPF3B DLX5 SOX9 RABGAP1L CLU
CHI3L1 APBB2 ZSCAN16 BAG3 PRKCZ MMP12 PPIH GOLGA1 NPR3 SLC12A2 ATF5 BMP7 GAPDH KCTD5 ASRGL1 MAN2A2 FLRT3 HMOX1 PABPC4 SYNE2 TXNIP ABLIM1 FUCA1 ZNF124 SEMA5A
CST6 DNAJA3 FLG PELI1 GOLIM4 MYBL1 KRT5 CTBP2 SCGB2A2 KRT23 NUP58 PRRC1 TXLNA MEPCE ABCA3 NKX3-1 AKR7A3 TSLIG3A SOSTDC1 ECPAS SERHL2 EIF5A NCDN MEX3D MFAP3L
RABEP2 VPS72 FBXO28 ZNF185 DNAJB2 SERTAD2 APOD SIDT2 SLC27A2 JADE3 NFATC3 FCGR3B TPSAB1 CBFA2T3 DMTF1 CPA3 CXCL13 KLK11 USP48 BAMBI CDK11A GNL2 KRT7 SAFB2 MID1
CCL18 KAZN CASP2 APLP2 SLC35D1 NLRP2 SRGAP2 RHOBTB3 CDK8 NXF3 NAXD RSRP1 HSPA1A PRG2 BAG1 CLIC3 HOXC6 PMP22 IL33R
